Organism: Homo sapiens
Source: Harmonizome dataset CMAP Signatures of Differentially Expressed Genes for Small Molecules
Set type: small molecule perturbation
Association: gene-small molecule associations by differential expression of gene following small molecule perturbation
Measurement: gene expression by microarray

Increased expression (100):
PKP2 ADAM23 GRM7 KRT17 RPL13P5 BET1L SLC6A9 BCL3 CASQ2 WNT16 NR4A1 PPIL2 FHIT HLA-DQB2 PKLR KLRD1 BCL2L10 NF1 SIGLEC7 HBS1L PKNOX2 KRT8 GPR15 OR7E24 RND1
MPL EPHA3 RABGAP1L PTCH1 CEACAM5 SIRT5 CARTPT ATP2A2 TRBC1 ADAMTS7 EPM2A CLTC ALPL ARFGEF2 LAT2 FYB1 LYL1 CACNA1D NFKBIL1 CTSZ TRAPPC9 TRPM1 TRMT9B GREB1 SCNN1A
ADGRE3 EMILIN2 KRT32 MAPK4 APBA1 NRTN CTBP2 IL2RA TNFSF4 NOP14-AS1 BIN1 NCR3 MAFF PVT1 RAC2 CDH2 CDK19 KCNK10 TTPA KRT2 TSPOAP1 ZFAND6 PEAK1 EDA SLC16A5
KIF25 FXYD7 ZMAT4 GJA4 HPX TMT1A MAN1A2 ZNF862 L3MBTL1 SRPK2 PCDH1 PNPLA3 COLEC12 ECE1 LTC4S CACNA1I IGHA1 CDK3 ALPK1 MUC13 GLRA3 PLCD1 RIN3 CLCF1 CNR1

Decreased expression (97):
LMAN1, LYRM9, SDC3, CD83, H1-3, CORT, EXO5, B4GALNT1, BAG4, NDE1, RNF39, BMP15, RNF123, CENPO, SLC2A9, ARHGDIG, BFSP1, ACBD4, GNG13, ACAD10, MTCP1, LIF, PTGER2, LRRC37A2, CYP2B7P,
SLC8B1, ZSCAN2, GALNT12, TUBA3C, CRIP1, STX1A, H2AC14, SLC7A7, REM1, NPIPB15, DNM3, NT5DC3, CACNA1H, TK1, SGCE, PRKCE, ITPKB, GNA14, PGBD5, LARP6, ZNF442, CAPG, SLC67A1-AS, IL12RB1, DGKE,
CNNM4, ACSF2, LPXN, HCAR3, CAPN15, ZNF329, CGA, NPY4R, PLSCR4, HOXB2, H2AC13, AHSP, HROB, MAL, SLC2A8, MAGEA5P, RAB40AL, OR1D2, C11orf21, MRNIP, THNSL2, HTR1E, OR7E156P, FAM204A, DENND1A,
INO80D, MYOZ3, ETV7, VIPR1, NOTCH1, ATP8B2, QPCTL, ZIC3, ARR3, HOXC8, RECQL4, AMT, FFAR2, DNMT3A, BMP10, USP20, SLC44A1, BCO1, LMNB1, STAB2, PRPH, SCRN3

Gene list: sulfamerazine-3616
